VU-0418934-2
Homo sapiens, Enrichr library LINCS L1000 Chem Pert Consensus Sigs

Set type: genes differentially expressed after treatment with a drug or compound
Resource: https://maayanlab.cloud/sigcom-lincs/#/Download

Up-regulated or higher (248):
ACKR3, ADAMTS1, ADM, AK4, ALDOA, ALDOC, ALOX5AP, AMIGO2, ANGPTL4, ANKZF1, APOD, AREG, ARHGEF2, ASNS, ATF3, AZGP1, BACH1, BCL10, BEX1, BHLHE40, BIRC3, BLCAP, BMP2, BNIP3, BNIP3L,
BST2, BTG1, BTG2, CA9, CADM1, CARHSP1, CCL20, CCNE2, CCNG2, CD55, CDK19, CDKN1A, CEACAM5, CENPU, CHAC1, CHIC2, CHSY1, CITED2, CKB, COXFA4L2, CREB5, CRYAB, CSRP2, CTSZ, CXCL8,
DDB2, DDIT3, DDIT4, DEPP1, DEPTOR, DNAJB2, DPYSL3, DPYSL4, DUSP10, DUSP3, DUSP5, DUSP6, EGFR, EGLN1, EGLN3, EGR1, EIF4EBP1, ELL2, ENO1, ENO2, EPHA2, ERO1A, FAM13A, FAM162A, FEM1C,
FEZ1, FHL1, FHL2, FOS, FOSL2, FOXO3, FSTL1, FXYD3, GADD45A, GADD45B, GALNT3, GBE1, GDF15, GLRX, GPI, GPRC5A, GRAMD2B, GRB10, GSTM3, HBB, HILPDA, HK2, HLA-B, IER2, IER3,
IER5, IFI6, IGFBP2, IGFBP3, IGFBP5, IL1A, INSIG2, ISG20, JMJD6, JUN, JUND, KDM3A, KLF6, LAMB3, LARP6, LBH, LIF, LOX, LOXL2, LY96, LYZ, MAFF, MAP1LC3B, MAP2K1, MKNK2,
MMP12, MT3, MTHFD2, MXI1, MYBL1, NARF, NDRG1, NEDD9, NFIL3, NRN1, NUP58, NUPR1, ORAI3, OXSR1, OXTR, P4HA1, P4HA2, PAM, PDGFA, PDK1, PDLIM4, PFKFB3, PFKP, PGAM1, PGK1,
PGM1, PHGDH, PHLDA1, PHLDA2, PKM, PLAT, PLK2, PLOD1, PLOD2, PMAIP1, PNMA2, PPFIA4, PPME1, PPP1R13L, PPP1R3C, PRDX2, PROM1, PSAT1, PTGS2, PTHLH, PTX3, QSOX1, RALGDS, RCAN1, RHOB,
RIOK3, RIT1, RLF, RNASET2, RND3, RNMT, SAP30, SCGB2A2, SDC2, SDC4, SEC61G, SEL1L3, SERINC1, SH3BGRL, SH3GLB1, SINHCAF, SKAP2, SLC16A1, SLC16A3, SLC1A1, SLC25A36, SLC2A1, SLC2A3, SLC38A1, SLC6A8,
SLC7A1, SLCO4A1, SORBS2, SPAG4, SPOCK1, STC1, STC2, STK17A, STUB1, TAX1BP1, TBC1D9, TFF1, TFF3, TFRC, TGFA, TGFBI, TGIF1, TM4SF1, TMEM158, TMEM45A, TMEM47, TMEM59, TNC, TNFAIP6, TNFRSF10B,
TNFRSF12A, TNIP1, TOX3, TRIB3, TRIM22, TSC22D3, TUFT1, TXNIP, UBE2E1, UPP1, VEGFA, VGLL4, VKORC1, VLDLR, WDR45B, WEE1, WSB1, YEATS2, ZEB2, ZMAT3, ZMYM2, ZNF654, ZNF91

Down-regulated or lower (244):
AADAC, ABHD10, ACP6, ADH1B, ADIRF, AEBP1, AHSA1, AIFM1, AKR1B10, AKR1C1, AKR1C2, ALDH1A1, ALDH3A1, ALDOB, ANPEP, APOO, ASPM, ASPN, ASRGL1, ATP1B3, ATP5F1B, ATP5MC3, ATP6V1B1, AURKA, BAG2,
BAG3, BEX3, BPHL, C1QBP, C3, C7, CAD, CADPS2, CBR1, CBX6, CCNA2, CCNB1, CCNF, CD14, CD8A, CDC20, CDC25B, CDCA3, CDKN3, CENPA, CENPF, CEP55, CFB, CHGB, CHP1,
CILP, CLDN10, CLEC11A, COASY, COG2, COG7, COL3A1, COX16, CPT1A, CS, CX3CR1, CXCL10, CYC1, CYCS, CYP1B1, CYP4B1, DBF4, DDX39A, DHX30, DIMT1, DKC1, DLD, DLGAP5, DNAJA1, DNAJB1,
DNAJC11, EGFL6, EPHX2, ERG, ESD, FABP5, FASN, FASTKD5, FBLN5, FGF9, FH, FKBP5, FMO3, FZD2, GAL, GCH1, GCLM, GEMIN6, GIMAP6, GRB14, GRWD1, GSR, HERC2, HMGB3, HMGCS2,
HNRNPAB, HNRNPR, HPGD, HSD11B2, HSD17B10, HSPA1A, HSPA8, HSPB1, HSPE1, HSPH1, ID1, ID3, IDH3B, IFRD2, IFT27, IGF1, IQGAP2, ISCU, ISOC2, ITGB1BP1, JADE2, KCNS3, KIF14, KIF18B, KIF20A,
KIF23, KPNA2, LARS2, LRPPRC, MAFB, MAN1C1, MATN2, ME1, MECOM, MED24, METRN, METTL17, MID1, MIS18A, MKKS, MMACHC, MPP1, MPPED2, MRPL12, MRPL16, MRPL3, MRPL58, MRPS12, MRPS28, MRPS30,
MRPS7, MRTO4, MTIF2, MTUS1, MYO5C, NAP1L2, NDUFAF3, NEFH, NEFM, NME5, NOL9, NOP16, NOP56, NPM3, NQO2, NR2F1, NR2F2, NUP37, OGDHL, OGN, OLFML2B, ORC5, OXA1L, PAN2, PAXIP1,
PBK, PBX1, PCLO, PDHA1, PEG10, PEG3, PEPD, PER3, PFAS, PILRB, PLK1, PNKP, POLR2I, POLR3B, PON3, POP5, PRMT1, PRMT3, PRPF31, PSMD3, PSRC1, PTGER2, PUF60, PVALB, PWP1,
RAD9A, RBM42, RGCC, RPIA, RUVBL1, RUVBL2, SDF2L1, SERPINF1, SERPINH1, SETD1B, SFPQ, SFRP4, SHQ1, SLC25A5, SLC26A2, SLC6A15, SLIT2, SNRPF, SPON1, SPR, SRSF6, ST6GAL1, STK10, SUOX, SYNJ2BP,
SYT1, TAF9B, TARBP1, TARP, TMEM177, TMPO, TMT1A, TPSAB1, TPX2, TRIM14, TRIP13, TSPYL5, UBE2C, UBE2S, UCHL1, UQCRFS1, VCP, WT1, ZMYM1
